Spatiotemporal Gli Limb Bud GSE58222 1
Mus musculus, Enrichr library RNAseq Automatic GEO Signatures Mouse

Study: GSE58222
Set type: genes differentially expressed between conditions of a GEO RNA-seq study

Up-regulated or higher (250):
Igfbp2, Gm11839, Pbx1, Fcgrt, Med13l, Syne1, Srgap3, Gas1, Wif1, Corin, Mybpc1, Alx4, Pla2r1, Mturn, Snai2, Tcea1-ps1, Id3, Sesn3, Man1c1, Slc2a13, Nebl, Pcdh10, Lgals1, Slitrk6, Lhx9,
Sdc2, Psd2, Pitx2, Asb4, Doc2b, Nxph3, Angptl1, Col3a1, Nkd1, Smad7, Kcnq4, Nfatc4, Aldh2, Astn1, Mib2, Epha3, Lama5, Kalrn, Pbxip1, Tgfbi, Olfm2, Zfhx3, Cd36, Fgfr3, AI464131,
Lamb2, Anxa8, Pcsk2, Hoxc6, Slc6a17, Fhod3, Lhx2, Id1, Thbs2, Crlf1, Sim1, Atp6v1g3, Igf1, Dlx5, Tpm3-rs7, Nqo1, Cpz, Bgn, Kctd12, Calcoco1, Hoxc5, Map3k5, Gabre, Brinp1, Apoe,
Rspo4, Edil3, Ankrd12, Nfat5, Lrp1, Id2, Rbm46, Cadm2, Pax1, Arid5b, Fibin, Cdo1, Pgm5, Cep112, Itga4, Pik3r1, Erbb3, Jag2, Synpo, Dctn1, Zcwpw1, Slit2, Igfbp5, Cyfip2, Hand1,
Sox6, Fap, Fgd5, Dcx, Ddit4, Hoxb7, Sparcl1, Rbpj-ps3, Dok1, Mafb, Samd4, Jaml, Grem2, Enox1, Ptprs, Trpm1, Nr1h5, Irx3, Adamts9, Col6a3, Cacna1g, Mpeg1, Kif26b, Agtr2, Ccng2,
Ttr, Axin2, Rufy3, Ccdc136, Mxd4, Msc, Dlg5, Prrx1, Rxfp2, Pdcd4, P4ha3, Prrx2, Plgrkt, Ago4, Cdon, Slc8a1, Arsa, Lrrc23, Pcdh19, Arl4c, Trf, Mme, Frem2, Gm26992, Zfp618,
Col7a1, GM15662, Pth1r, Col14a1, Hoxb9, Pax9, Cpa4, Cacna1c, Loxl3, Gm3883, Alx3, Gsn, Rprm, Tgfb2, Thra, Pik3ip1, Irx3os, Kat6b, Hoxb3, Fgfr2, Bdnf, Kctd8, Htra1, Gstm2, LHFP,
Rnf150, Adgrb2, Tmem26, Dkk2, Nap1l3, GM10800, Bmf, Ahnak, Gjb6, Fosl2, Txnip, Dach1, Stard8, Mstn, Nectin4, Dst, Gstm4, Col6a2, Selenop, Trp53inp1, Gpr153, Col17a1, Svil, Timp2, Msx2,
Col16a1, Olfml2a, Col1a2, Lox, Grik1, Bambi, Nmnat2, Unc13b, Mapre3, Wnt4, Pkdcc, Cdh6, Lef1, Gabra3, Msx1, Runx2, Ptpru, Hkdc1, Atosa, Foxp1, Gm9722, Zfhx4, Dab2, Rin2, Alcam,
Cxcl14, Hpse, Csf1r, Dlx3, Dsp, Dock8, Twist1, 5730596B20Rik, Cul9, Trim12c, Sncaip, Palm3, Macrod2, Emilin2, Cpt1a, Epb41l3, Ackr3, Gria2, Abtb2, C3ar1, Irx5, Prrt2, Adgre5, Col1a1, Ppl

Down-regulated or lower (250):
N4bp3 Vwde Mthfd1 Prdm1 Pdlim3 Wnt5a A930011G23Rik Itm2a Nup54 Golm1 Tbl3 Tpd52l1 Mif Hsd11b2 Wdr36 Usp14 Ppat Sting1 Chl1 Atp10d Kbtbd8 Nopchap1 Hoxd13 Larp4 Eda2r
Zfp275 Man2a1 Gucy2c Sall1 Lama1 Pcbp4 Rpl7a Gnb4 Hhip Osr1 Tkt Sms Snrpn Srms Mcl1 Pimreg Slc7a6 GM9747 Kdm5d Smyd2 Sdad1 Enpp2 Lypd6 Taf4b Dusp4
Galnt11 Ccnd1 Itga8 Fbxo8 Cpm Slc8a3 Aprt Hus1 Calm1 Prdx6 Gm28635 Nop2 Scd1 Rragd Aars1 Fgf8 Cdk2ap1 Mthfd2 Lpar4 Fdps Eogt Manf Ccne1 C1galt1 Shisa2
Wdr43 Lmo2 Greb1 Chrna1 Shh Acsl4 Hprt1 Capza1-ps1 Sall4 Slc25a15 Fgf4 Rpf2 Sqle Hoxd10 Sgms2 Osr2 Ets2 Hoxd11 Gcat Cdca4 Grem1 Hoxa10 Spry4 Fgf10 Dusp6
Tmem256 Frzb Ptch1 Aimp2 Azin1 Rpl5 Tsr1 Naaa Apex1 Socs2 Serinc5 Naf1 Evx1 Emb Lemd1 Zfp280c Mfsd2a Cyp26b1 Has2 Ddx39a Trim71 Slf2 Heatr1 Gnai1 Ap3s1-ps1
Cd59b Scn11a Hes1 Otud4 Lbh Rangrf Cxxc4 Ints14 Phlda1 Gli1 Asns Snu13 Nhp2 Apln Evx2 Stra6l Prss12 Gpx2 Fgf9 Adarb2 Gbx2 Abce1 Calml4 Hey1 Ddx3y
Sost Tubb6 Dusp9 Cpa2 Cbln1 Shmt1 Pdia2 Pou4f1 Mid1ip1 Pam Tagln2 Kcne3 Hoxd12 Mycn Dkk4 Ddx21 Gpt2 Eif2s3y Rab34 Dock7 Dhcr24 Hoxa13 Polr1b Mycl Ankrd23
Tent5a Amd1 Arid3a Dnmt3b Timm23 Rnd3 Gm2316 Itgav Uty Gm38393 Edar Nars1 Msmo1 Pmaip1 Adamtsl2 Cmah Ptch2 Vcan Hgf Sinhcaf Ddx18 Frem1 Jag1 Gad1 Cdc6
Rasgef1b Bcat1 Msi2 Lmo1 Eno1b Mtus1 Fst Mamdc2 Ntm Pitrm1 Slc1a5 Tomm70a Fndc3c1 Lin28b Arid3b Nid1 Ppp6c Alg13 Gpd1l Phf5a Naa25 Psat1 Nolc1 Sall3 Ctps1
Nrp2 Cnr1 Rspo3 Lgalsl Slc1a4 Aox3 Gcnt4 Cd24a Insig1 Nsmaf Bcl2 Hoxa11 Utp4 Hand2 Map1b Cdk6 Tfap2c Eno1 Aen Chrdl1 Cyp1b1 Krt23 Gldc Smoc1 Olfm1
